Organism: Homo sapiens
Source: Enrichr library RummaGEO DrugPerturbations 2025
Set type: genes differentially expressed after treatment with a drug or compound
Resource: https://rummageo.com/

Up-regulated or higher (1361):
AACS, AASDHPPT, ABCE1, ABHD10, ABHD13, ABI2, ABRAXAS2, ABT1, ACADM, ACADSB, ACBD6, ACOT9, ACSL1, ACSL4, ACTC1, ACTL6A, ACTR1A, ACTR2, ACVR2A, ADAM10, ADGRE5, ADGRL3, ADH5, ADIPOR2, ADPRHL1,
ADSS2, AFG1L, AFG3L2, AGA, AGPAT1, AGPAT5, AGTPBP1, AGTRAP, AK1, AK2, AKR1B10, ALDH18A1, ALDH1B1, ALG14, ALG5, ALG8, ALKBH2, AMACR, ANAPC4, ANGPTL2, ANKEF1, ANKMY2, ANKRD13C, ANP32A, ANP32E,
ANXA5, APEH, APH1B, API5, APLP2, APTX, ARHGEF3, ARIH1, ARL3, ARL6IP5, ARLN, ARMC1, ARPC2, ARPC5, ARPC5L, ARV1, AS3MT, ATF7-NPFF, ATG4C, ATG5, ATL2, ATL3, ATP1B2, ATP5F1A, ATP5F1B,
ATP5F1C, ATP5F1E, ATP5PB, ATP5PD, ATP5PO, ATP6AP2, AURKA, B3GALT9, B3GNT2, B4GALT4, BAG4, BAG5, BBS12, BCAS4, BCCIP, BCL2L13, BDH2, BIRC5, BLOC1S5, BLVRA, BMS1, BORA, BPGM, BRIX1, BRWD3,
BST2, BTF3L4, BTG3, BTN3A3, BZW1, C11orf58, C18orf54, C1GALT1, C1GALT1C1, C1QBP, C3orf38, C5orf15, C6orf62, CA14, CA2, CAAP1, CACYBP, CALCR, CALR, CALR3, CALU, CAMKK2, CAND1, CANX, CAP1,
CAPZA1, CAPZA2, CARNMT1, CBFB, CBR1, CBR4, CBX3, CCDC138, CCDC25, CCDC47, CCNA2, CCNB1, CCNDBP1, CCNH, CCT2, CCT3, CCT4, CCT5, CCT6A, CCT7, CCT8, CD151, CD276, CD2AP, CD46,
CD59, CD63, CD83, CD9, CDC123, CDC23, CDC25C, CDC27, CDC37L1, CDC40, CDC50A, CDCA2, CDCA4, CDH15, CDK1, CDS2, CENPW, CEP55, CEP57L1, CEPT1, CERS6, CETN3, CFAP263, CFAP298, CFAP36,
CFAP47, CFDP1, CFL2, CHCHD2, CHCHD4, CHD1L, CHMP2B, CHMP7, CHN1, CHPT1, CHUK, CIAO2A, CIRSR, CLCC1, CLDN12, CLHC1, CLIC1, CLU, CMAS, CMC2, CMPK1, CMSS1, CMTM6, CNN3, CNOT10,
CNOT8, CNPY4, COA3, COASY, COG6, COIL, COL2A1, COMMD8, COPB1, COPB2, COPS2, COPS4, COQ5, CORO1C, COX16, COX18, COX6B1, COX6C, COX7A2L, COX7B, COX7C, COX8A, COXFA4, CPOX, CPSF2,
CPSF3, CPT2, CPVL, CRNKL1, CRYGD, CRYZ, CRYZL1, CSNK2A2, CTPS2, CTR9, CTSC, CTSZ, CUL1, CUTA, CXADR, CYB5B, CYCS, CYP51A1, DAD1, DARS1, DBI, DBNDD2, DCAF17, DCBLD1, DCBLD2,
DCP2, DCUN1D1, DDOST, DDRGK1, DDX1, DDX10, DDX50, DDX55, DEGS1, DEK, DERL1, DFFA, DHCR24, DHRS7, DHX29, DIABLO, DIAPH3, DIMT1, DKK3, DLAT, DLGAP5, DNA2, DNAAF10, DNAAF2, DNAAF4,
DNAJA2, DNAJB11, DNAJB6, DNAJC25, DNAJC5, DNAJC7, DNAJC8, DPH5, DPH6, DPM1, DRAM2, DSG2, DSTN, DTYMK, DUSP19, DYNLL2, DYRK3, EARS2, EBAG9, ECD, EED, EEF1A1, EEF1G, EID1, EIF1AX,
EIF2A, EIF2AK4, EIF2B2, EIF2B3, EIF2S1, EIF2S3, EIF3E, EIF3J, EIF3K, EIF3M, EIF4A1, EIF4A3, EIF4B, EIF4E, EIF4E2, EIF5, EIF5B, ELAC1, ELAVL1, ELMOD2, ELOVL1, ELOVL5, ELOVL6, ELP6, EMC1,
EMC2, EMC6, ENDOD1, ENOPH1, ERBB3, ERGIC2, ERI2, ERLIN2, ERO1A, ERP44, ESD, ETFA, EVI5, EXOSC2, EXOSC3, EXOSC7, EXTL2, F2RL1, FABP5, FAF1, FAM162A, FAM199X, FAM3C, FAM8A1, FARSB,
FASTKD1, FASTKD3, FASTKD5, FBXO22, FBXO28, FBXO3, FBXO45, FBXW2, FCF1, FDPS, FEN1, FEZ2, FIG4, FIP1L1, FIRRM, FKBP11, FKBP2, FKBP3, FKBP4, FKBP5, FLG2, FLNB, FOXN2, FPGT, FRG1,
FSTL1, FTSJ3, FUCA1, FUOM, FUT8, FXR1, FYTTD1, FZD9, G3BP1, G3BP2, G6PC3, GABPA, GALK2, GALNT11, GALNT15, GANAB, GART, GCA, GCFC2, GCH1, GCNT1, GCSH, GDE1, GDI2, GDPD1,
GEMIN4, GEMIN6, GET1, GFM2, GID8, GINM1, GLCE, GLE1, GLMN, GLO1, GLRX3, GMCL1, GMFB, GMPR, GMPR2, GMPS, GNAI3, GNB4, GNG10, GNL2, GOLM1, GOLM2, GOLPH3, GOLT1B, GOPC,
GPATCH2, GPBP1, GPC3, GPCPD1, GPN1, GPR160, GRPEL1, GRSF1, GTF2E1, GTF2E2, GTF2F2, GTF2H2C_2, GTF2H3, GTF3C3, GXYLT1, GYG2, GYPE, H3-3B, HADHB, HAT1, HAUS2, HAUS4, HAUS6, HDAC2, HDAC8,
HDGFL2, HDGFL3, HDHD2, HDIP1, HEBP2, HELLS, HEXB, HIBCH, HIGD1A, HLA-E, HMG20A, HMGCR, HMGN1, HMGN5, HMMR, HMOX2, HNRNPA1, HNRNPA2B1, HNRNPC, HNRNPH1, HNRNPH2, HPRT1, HS2ST1, HSD17B11, HSD17B12,
HSD17B4, HSF2, HSP90AA1, HSP90AB1, HSP90B1, HSPA14, HSPA4, HSPA5, HSPD1, HSPE1, HTATSF1, HYAL4, IARS2, IBTK, ICE2, IDI1, IFI30, IFIT5, IFT54, IGBP1, IGFBP2, ILF2, IMP4, IMPDH2, INSIG1,
INSIG2, INTS14, INTS8, IPO11, IPO8, IQGAP1, ISOC1, IST1, ITFG1, ITGB1, ITM2B, IVNS1ABP, IWS1, JAM3, JKAMP, JPT1, JPT2, KANSL1, KARS1, KATNAL2, KBTBD8, KCNK6, KCNN4, KCNS3, KCTD20,
KDELR2, KDSR, KIAA2013, KICS2, KIF2A, KLHDC10, KLHDC9, KLHL2, KLHL23, KNSTRN, KPNA1, KPNA2, KPNA3, KYAT3, L2HGDH, LAMA2, LAMTOR4, LAMTOR5, LAPTM4B, LDAH, LDHA, LDHB, LDHD, LEPROT, LEPROTL1,
LGALSL, LGR4, LIMA1, LIN28B, LLPH, LMAN1, LMAN2L, LMBRD1, LMO7, LPCAT2, LRIG3, LRPPRC, LRR1, LRRC20, LRRC42, LRRC59, LRRC8E, LSM3, LTA4H, LYAR, LYN, LYSMD3, LZTS1, M6PR, MACIR,
MAD2L1, MAGEA11, MAGED2, MAGOHB, MAGT1, MAIP1, MAK16, MALSU1, MANBA, MAP2K4, MAP2K6, MAP3K7, MAPK14, MASTL, MB21D2, MCFD2, MCPH1, MCTS1, MED12, MED28, MED31, MED4, MESD, METAP1, METAP2,
METTL15, METTL21A, METTL5, METTL9, MFAP1, MFSD8, MGST1, MGST3, MICOS10, MIF4GD, MIMS1, MINDY3, MIOS, MIPEP, MLEC, MLLT11, MLXIPL, MMGT1, MMUT, MOB1A, MOCS2, MOGAT2, MORF4L1, MORF4L2, MOSPD2,
MPC2, MPHOSPH6, MPZL1, MRFAP1, MRGBP, MRM2, MRPL1, MRPL13, MRPL17, MRPL19, MRPL3, MRPL30, MRPL33, MRPL35, MRPL39, MRPL47, MRPL49, MRPS10, MRPS17, MRPS18B, MRPS22, MRPS23, MRPS27, MRPS30, MRPS33,
MRPS34, MRPS9, MRRF, MRS2, MSANTD4, MSH2, MSH6, MSMO1, MSN, MSRB1, MTA3, MTARC1, MTCH2, MTDH, MTERF3, MTF2, MTFMT, MTHFD1, MTIF2, MTPAP, MTREX, MTX2, MUSK, MVK, MYCBP2,
MYL12A, MYL12B, MZT1, NAA15, NAA20, NAA38, NAA50, NAB1, NAMPT, NAP1L1, NAP1L2, NAP1L4, NAT8, NAXE, NCAPG, NCBP2, NCK1, NDC1, NDFIP1, NDFIP2, NDUFA13, NDUFA5, NDUFA6, NDUFAF1, NDUFB3,
NDUFB5, NDUFV2, NECTIN3, NEK2, NFE2L3, NGLY1, NIFK, NIPSNAP3A, NLRP2B, NMD3, NME3, NME7, NMRAL1, NMU, NOL10, NOL11, NOL7, NOMO2, NOP56, NPEPPS, NPM1, NRAS, NRBF2, NRDC, NSA2,
NSUN2, NT5DC3, NTAQ1, NTMT1, NUB1, NUCB2, NUCKS1, NUDCD1, NUDCD2, NUDT18, NUDT19, NUDT21, NUDT5, NUF2, NUP107, NUP133, NUP37, NUP88, NUS1, OARD1, OAT, OCIAD1, OCLN, OGFOD1, OGN,
OLA1, OLFML2A, OMA1, ORMDL1, ORMDL2, OSBP, OST4, OSTC, OSTM1, OTUD6B, P4HA1, P4HA2, P4HB, PA2G4, PAAF1, PAFAH1B2, PAFAH2, PANK3, PAQR7, PAQR8, PARL, PARN, PARPBP, PAWR, PBDC1,
PCDHB11, PCGF6, PCLAF, PCMT1, PCNP, PCYOX1, PDCD6, PDGFRL, PDHA1, PDHB, PDIA3, PDIA6, PDXDC1, PEBP1, PET117, PEX11B, PEX19, PEX2, PFKM, PGAM4, PGGT1B, PGM2, PGM3, PGRMC1, PGRMC2,
PHF14, PHKB, PHTF2, PIGF, PIGK, PIGP, PIGU, PIGX, PIK3CB, PINX1, PITRM1, PLAA, PLEKHF2, PLIN4, PLPPR1, PLRG1, PLS1, PMM2, PMS1, PNMA8A, PNO1, PNPT1, PNRC2, POGLUT2, POLE2,
POLG2, POLK, POLR1A, POLR1B, POLR1D, POLR1E, POLR1F, POLR2B, POLR2D, POLR2G, POLR2H, POLR3G, POLR3GL, POLR3K, POMK, PON2, POP5, POTEH, PPA1, PPHLN1, PPIB, PPIC, PPID, PPIL1, PPL,
PPM1A, PPM1G, PPP1CB, PPP1CC, PPP2R1B, PPP2R2A, PPP2R5A, PPP2R5C, PPP3CB, PPP4R2, PPP4R4, PPP6C, PPT1, PRCP, PRDX3, PRDX4, PRDX5, PRELID1, PRELID3B, PRIM1, PRMT3, PRMT6, PRNP, PROCR, PROS1,
PRPF18, PRPF38A, PRPF40A, PRPSAP2, PRR3, PRRC1, PSEN1, PSENEN, PSMA1, PSMA2, PSMA3, PSMA4, PSMA5, PSMB1, PSMB10, PSMB4, PSMC1, PSMC2, PSMC6, PSMD1, PSMD12, PSMD13, PSMD14, PSMD2, PSMD6,
PSMD7, PSMD9, PSME3, PSMG1, PSMG2, PSTPIP2, PTCD2, PTCD3, PTER, PTGES3, PTPMT1, PTPRB, PTRH2, PTTG1IP, PUDP, PUS3, PUS7, PWP1, PXMP2, PYDC1, QARS1, QTRT2, R3HCC1L, RAB10, RAB11A,
RAB13, RAB18, RAB1A, RAB28, RAB2A, RAB7B, RAB8B, RABGEF1, RACGAP1, RAD23B, RAD51, RAD51AP1, RAP1A, RAP1B, RAP1GDS1, RAP2A, RAP2C, RARS1, RBM12, RBM3, RBX1, RCN3, RDH11, RDH14, RDX,
RECQL, REEP5, RER1, RFC4, RFT1, RHOT1, RIIAD1, RIMKLB, RIOK2, RLIM, RMDN1, RNASE7, RNASEL, RNF11, RNF13, RNF138, RNF145, RNF168, RNF170, RNF2, RNF8, RNGTT, RO60, RORA, RPE,
RPIA, RPL10A, RPL15, RPL17-C18orf32, RPL21, RPL22, RPL23A, RPL26, RPL27A, RPL30, RPL34, RPL36AL, RPL41, RPL5, RPL7, RPL7A, RPL7L1, RPL9, RPN1, RPRD1A, RPS10-NUDT3, RPS19, RPS19BP1, RPS24, RPS26,
RPS27A, RPS4X, RPS6KB1, RPS7, RPS8, RPS9, RPSA, RSL1D1, RTF1, RTF2, RWDD1, S1PR5, SAAL1, SACM1L, SAFB, SAMM50, SAR1A, SAR1B, SARNP, SC5D, SCAF11, SCARB1, SCD, SCFD1, SCGB1D1,
SCO1, SDC4, SDHC, SDHD, SDSL, SEC11A, SEC22A, SEC61G, SEC62, SEC63, SEH1L, SELENOF, SELENOS, SELENOW, SEM1, SEMA6B, SEPTIN2, SEPTIN7, SERBP1, SERGEF, SERINC1, SERP1, SERPINA2, SET, SETD3,
SF3B6, SFPQ, SFT2D1, SFXN1, SH3D19, SHLD2, SHOC2, SHQ1, SIAE, SIGLEC1, SIGMAR1, SIL1, SKIL, SLBP, SLC11A2, SLC15A4, SLC16A2, SLC16A9, SLC19A1, SLC25A12, SLC25A17, SLC25A2, SLC25A21, SLC25A26, SLC25A3,
SLC25A33, SLC25A46, SLC25A5, SLC2A4, SLC30A5, SLC35A1, SLC35F2, SLC35F5, SLC35G1, SLC36A4, SLC37A3, SLC38A10, SLC38A3, SLC39A1, SLC39A10, SLC39A7, SLC39A8, SLC39A9, SLC40A1, SLC44A2, SLC44A3, SLC45A3, SLC66A3, SLC71A1, SLC71A2,
SLC9D1, SLCO5A1, SLITRK6, SLK, SMARCA1, SMARCA5, SMIM30, SMNDC1, SMU1, SND1, SNRNP40, SNRPA1, SNRPB2, SNRPD2, SNRPE, SNRPF, SNX10, SNX11, SNX14, SNX2, SNX3, SNX5, SNX6, SOAT1, SOAT2,
SOD1, SORD, SP3, SPAG16, SPCS1, SPCS2, SPDYC, SPINT2, SPPL2A, SPTLC1, SPTSSA, SPTY2D1, SQLE, SREK1IP1, SRFBP1, SRP54, SRP68, SRP72, SRP9, SRPK1, SRPRA, SRPRB, SRRD, SRRM1, SRSF1,
SSB, SSBP1, SSR2, SSR3, ST13, STARD3NL, STEAP3, STIP1, STK17B, STOM, STOML2, STRN3, STT3A, STT3B, STX7, SUB1, SUCLA2, SUCLG1, SUDS3, SUMO1, SUPT16H, SURF1, SURF4, SYAP1, SYPL1,
TAC4, TAF11, TAF7, TARS3, TBC1D15, TBC1D31, TBCA, TBL1XR1, TBL2, TBPL1, TCEAL6, TCP1, TCTN3, TDRD7, TERF1, TFB1M, THAP12, THG1L, THNSL1, THOC2, THUMPD1, THUMPD2, TIFA, TIMM17A, TIMM21,
TIMM8A, TIPIN, TLCD1, TLCD4, TM2D1, TM2D2, TM9SF2, TM9SF3, TMA16, TMCO1, TMED10, TMED2, TMED3, TMED4, TMED5, TMED7, TMEM101, TMEM123, TMEM135, TMEM167A, TMEM167B, TMEM183A, TMEM205, TMEM237, TMEM263,
TMEM35A, TMEM41B, TMEM47, TMEM65, TMEM68, TMEM87B, TMEM97, TMOD3, TMPO, TMX2, TNFAIP8, TOMM20, TOMM22, TOMM7, TOMM70, TOP2B, TOR1AIP1, TOR1AIP2, TOR3A, TPD52L2, TPP2, TPT1, TRAM1, TRAPPC3, TRAPPC4,
TRDMT1, TRIM27, TRIT1, TRMT10C, TRNT1, TRPC4, TRUB1, TSEN2, TSG101, TSLIG3A, TSNAX, TSPAN13, TTC27, TTC33, TTC4, TTI2, TUBD1, TUFM, TVP23B, TWSG1, TXLNG, TXN2, TXNDC12, TXNDC5, TXNDC9,
TYW2, UAP1, UBA3, UBA6, UBAC2, UBC, UBE2I, UBE2K, UBE2N, UBE2R2, UBE2V2, UBQLN1, UBTD2, UBXN4, UCHL5, UCK2, UFL1, UGCG, UGDH, UIMC1, UMAD1, UNC119B, UQCRC2, UQCRFS1, USO1,
USP3, USP46, USP48, UTP15, UTP18, UTP3, UTP4, UTP6, UXT, VAMP3, VASH2, VCP, VDAC1, VDAC2, VDAC3, VEZT, VKORC1L1, VMP1, VOPP1, VPS26A, VPS29, VPS33A, VRK1, VTA1, WBP1L,
WDR3, WDR75, WLS, XPA, XPO1, XRCC4, XRCC5, XRCC6, XRN2, YIPF5, YTHDC1, YWHAB, YWHAE, YWHAG, YWHAH, YWHAZ, ZC3H13, ZC3H15, ZCCHC10, ZCCHC17, ZDHHC20, ZDHHC24, ZDHHC4, ZFAND1, ZFAND6,
ZMAT2, ZMPSTE24, ZNF17, ZNF277, ZNF484, ZNF670, ZNF680, ZNF706, ZSCAN32, ZW10, ZWILCH

Down-regulated or lower (765):
AAK1, ABCB6, ABTB2, ABTB3, ACAP3, ACD, ACE, ACTG2, ADAM8, ADAMTSL1, ADM5, AGAP1, AGAP3, AHNAK2, AJM1, AKT1S1, AMH, ANAPC2, ANKFY1, ANKMY1, ANKRD11, ANKRD35, ANKRD52, ANKS3, AOC2,
AP3D1, AP5B1, AP5S1, AP5Z1, ARHGAP1, ARHGAP32, ARHGAP35, ARHGAP39, ARHGEF2, ARID1A, ARID1B, ARID5B, ARMC5, ARMCX6, ARNT2, ASAP1, ASPSCR1, ASRGL1, ASTN1, ATAD3B, ATAT1, ATF7, ATG16L2, ATG2A, ATG4B,
ATG4D, ATG9A, ATN1, ATOSA, ATP2A1, ATP6V0A1, ATP6V0D1, ATXN2, ATXN2L, ATXN7, ATXN7L2, BAG6, BCAR1, BEND6, BEST1, BHLHE40, BICDL1, BICRA, BMERB1, BMP1, BPTF, BRAT1, BRD1, BRD10, BRD8,
BRICD5, BRINP3, BRPF3, BRSK1, BSN, BTAF1, BTNL9, C1orf122, C20orf204, C21orf58, C2CD3, C3orf62, CABLES2, CAMTA2, CARMIL2, CASC3, CASKIN2, CBARP, CBLN2, CBX4, CCDC102A, CCDC107, CCDC120, CCDC154, CCDC157,
CCDC71L, CCDC88C, CCDC92, CCDC93, CDAN1, CDC42EP1, CDCA3, CDHR1, CDK5RAP2, CDKN1B, CDT1, CEACAM19, CELSR3, CEMIP, CEP164, CEP295, CEP85, CES3, CFAP410, CFLAR, CHDH, CHERP, CHST3, CIAO3, CIZ1,
CLASP1, CLCN6, CLCN7, CLDN15, CLEC2L, CLIP1, CLIP3, CLUH, CNKSR2, CNOT1, CNOT3, CNTNAP1, COL21A1, COL27A1, CPNE2, CPSF1, CPSF7, CRACR2A, CRAMP1, CREBBP, CRTC1, CSF1, CTDSP1, CTIF, CTNS,
CTU1, CUL9, CYP2D7, CYTH2, DCAF15, DDX43, DENND3, DENND4B, DENND5A, DEPDC5, DGCR6L, DGKD, DGKZ, DHDDS, DIDO1, DLG5, DLGAP1, DLGAP4, DMPK, DMWD, DNAAF1, DNMT1, DNTT, DOCK3, DOK3,
DOP1B, DPEP3, DPF2, DPP7, DRAXIN, DSCAM, DTX3, DUS1L, DUSP7, DVL2, DVL3, DXO, DZIP1L, E2F4, EBF4, ECSIT, EEIG1, EGLN2, EHMT2, EIF4ENIF1, ELOF1, EME2, EP400, EPB41, EPC1,
EPX, ERC1, ERFE, ESPL1, ESS2, EWSR1, EXOC7, EYA2, EZH1, F8A1, FAAP100, FAIM2, FAM13C, FAM180B, FAM193A, FAM193B, FAM89B, FAN1, FASTK, FAT3, FBRS, FBRSL1, FBXW4, FBXW5, FCRLB,
FCSK, FECH, FEM1C, FGD1, FIZ1, FLCN, FLYWCH1, FOLH1, FOXK1, FOXM1, FOXO3, FOXRED2, FRMD4B, GADD45G, GAK, GARRE1, GAS2L1, GATA4, GBA2, GCN1, GDAP1L1, GGA1, GIGYF1, GLI2, GLI4,
GOLGA2, GON4L, GPATCH2L, GPR153, GPRIN1, GRAMD4, GRB10, GRIN2C, GRIPAP1, GRM8, GRN, GTF2IRD1, GTSE1, GUCY1A2, HAUS5, HCFC1, HCN3, HDAC10, HDAC4, HDAC5, HECTD4, HERC2, HEXD, HGS, HIGD2A,
HINFP, HIPK2, HIRA, HJURP, HMX3, HOXD3, HOXD4, HP1BP3, HPS1, HPS4, HSF1, IDUA, IFT172, IGHMBP2, IKBKG, IKZF4, IL12RB2, IL3RA, INCENP, ING5, INPP5E, INPP5K, INPPL1, INTS1, INTS15,
IPO13, IQGAP3, IQSEC1, IRAK3, IRF2BP1, IRF2BP2, IRF9, ISCU, ISL2, ITGB1BP2, ITM2C, JMJD8, JMY, KANSL1, KANSL3, KAT2A, KAT6B, KCNC1, KCND1, KCNH8, KCTD15, KDM3B, KDM4A, KDM4B, KDM5C,
KEAP1, KHSRP, KIAA0586, KIF18B, KIF1A, KIF22, KLC3, KLF12, KLF5, KLHL22, KLHL26, KMT2B, KMT5A, KRABD3, KRTAP5-3, KSR1, LARP1, LIME1, LOC100288966, LOC102724560, LOC107987479, LRCH4, LRRC14, LRRC37B, LSM14B,
LY6G5B, LZTR1, LZTS2, MADD, MAFG, MAGI1, MAGI2, MAMDC4, MAN2A2, MAP1S, MAP3K11, MAP3K3, MAP3K9, MAPK11, MAPK7, MAPK8IP2, MAPK8IP3, MAPT, MAST2, MAU2, MAZ, MBD6, MC1R, MCM5, MCOLN1,
MECP2, MED12, MED15, MED24, MEF2D, MEGF9, MEPCE, MGAT4B, MGRN1, MIB2, MICALL2, MIDEAS, MIGA2, MIIP, MKX, MLLT1, MLLT10, MLST8, MNT, MOCOS, MPRIP, MRNIP, MRPS25, MSI2, MSL2,
MSL3, MTA1, MTOR, MTSS2, MUS81, MVB12B, MXD1, MZF1, MZT2A, NAA60, NAB2, NAPSA, NBPF26, NCDN, NCKAP5L, NCKIPSD, NCOA1, NCOA2, NCOA5, NCOA6, NCOA7, NDOR1, NDUFB2, NDUFV1, NEURL4,
NFKBIB, NFRKB, NFYC, NISCH, NKD2, NPDC1, NPEPL1, NPIPA2, NPIPB4, NPIPB7, NPRL2, NPRL3, NR1H2, NR4A1, NRBP2, NRG1, NSD2, NUMA1, NUP188, NUP214, OSBP2, OSBPL7, OTUD7A, P4HTM, PACS2,
PAK4, PARP12, PARP3, PARP6, PATJ, PAX6, PCBP3, PCF11, PCNT, PCNX3, PDP2, PELI3, PGA5, PGLS, PHACTR4, PHETA1, PHF2, PI4KA, PIAS4, PICK1, PIDD1, PIEZO1, PIGQ, PIK3C2B, PILRB,
PIM3, PIP4P1, PITPNM2, PKD1, PKMYT1, PKN1, PKP4, PLAC8L1, PLAGL2, PLCD3, PLEKHA7, PLEKHG3, PLEKHG4, PLEKHG4B, PLEKHH3, PLEKHM3, PLK1, PLXNA1, PLXNA3, PLXNB1, POGZ, POLD1, POLE, POLN, POLR1A,
POLR2J3, POM121, POM121C, POU6F1, PPAN-P2RY11, PPIP5K1, PPM1F, PPP1R12B, PPP1R13B, PPP1R37, PPP1R3E, PPP1R3F, PPP6R1, PPRC1, PRAF2, PRDM15, PRMT2IP, PRNP, PROC, PRODH, PRPF19, PRR12, PRR22, PRRC2A, PRRC2B,
PSMB8, PTGES2, PTRHD1, PUM1, PYCR1, QRICH1, QRICH2, QTGAL, RAB15, RAB3IL1, RAB43, RAD54L2, RALGDS, RANBP10, RAPGEF1, RAPGEF2, RASGEF1C, RAVER1, RBM15B, RBM33, RBM42, RCC2, RENBP, RERE, REXO1,
RFFL, RGPD1, RHBDL1, RHOU, RNF123, RNF138, RNF157, RNF166, RNF19B, RNF207, RNF216, RNF40, RORB, RPP21, RSKR, SAMD10, SAMD4B, SARS2, SBF1, SBF2, SBNO2, SCN3B, SEC16A, SELENOO, SEPTIN1,
SETD1A, SETD5, SETD7, SETDB1, SFXN5, SIK3, SIN3B, SIPA1L3, SIRT2, SLC22A23, SLC25A28, SLC25A37, SLC25A51, SLC26A11, SLC2A11, SLC49A3, SLC4A5, SLC5A2, SLX1A, SMAD7, SMARCD3, SMCR8, SMOX, SNAPC4, SNRNP200,
SNX15, SOS1, SOX2, SP2, SPATS2, SPHK2, SPIN3, SPIRE2, SPNS2, SPOUT1, SPPL2B, SPSB3, SPTB, SRF, SRPK3, SRRM2, SSH1, STAG3, STAT2, STK36, STMN3, SUGP1, SUGP2, SULT1A1, SUN2,
SUPT5H, SUPT6H, SYNE1, SYNJ1, SYVN1, SZT2, TAF6L, TAF8, TAPBP, TBC1D20, TBC1D3L, TBL1X, TCEAL8, TCF19, TELO2, TEPSIN, TESK1, TFE3, THAP8, TIGD5, TJAP1, TLN1, TMCC2, TMEM121B, TMEM140,
TMEM145, TMEM151B, TMEM222, TMEM271, TMEM80, TMEM86B, TNPO2, TNRC6C, TOLLIP, TONSL, TOP3A, TOP3B, TP53, TP73, TRAF3, TRAPPC14, TREX2, TRIM11, TRIM22, TRIM28, TRIM54, TRIM58, TRMU, TROAP, TRRAP,
TSC2, TSSC4, TTC17, TTC28, TTLL11, TUBGCP2, TUBGCP6, TUT4, TYK2, U2AF1L4, UAP1L1, UBAP2, UBAP2L, UBE2C, UBE2O, UBQLN2, UCKL1, UCN, ULK1, ULK3, UNC5A, UNK, UNKL, USF2, USP11,
USP19, USP25, USP42, USP49, USP54, UVSSA, VAC14, VAMP1, VAMP2, VEGFA, VEGFB, VHL, VPS51, VPS53, VWA5B2, WDR45, WDR6, WDR81, WIPI2, WIZ, WWP2, XAB2, ZBED6, ZBTB3, ZC3H3,
ZER1, ZFP64, ZKSCAN8, ZMIZ1, ZMYM3, ZMYND10, ZNF142, ZNF205, ZNF213, ZNF275, ZNF282, ZNF316, ZNF319, ZNF329, ZNF335, ZNF358, ZNF362, ZNF384, ZNF414, ZNF417, ZNF428, ZNF512B, ZNF574, ZNF587, ZNF592,
ZNF598, ZNF605, ZNF618, ZNF623, ZNF629, ZNF646, ZNF704, ZNF707, ZNF75D, ZNF768, ZNF777, ZNF853, ZNRF1, ZSCAN18, ZYX

Set: GSE242290 1 V 10 GLUTATHIONE HUMAN
Study: GSE242290
